Gene list: 24hr galactosamine (part 2 of 2)
Species: Rattus norvegicus
Database: Enrichr library TG GATES 2020
Set type: genes differentially expressed in rat or human cells and tissues after a compound
Resource: https://toxico.nibiohn.go.jp/english/

Genes, continued:
Ascl2, Apol7b-ps1, Abca3, Txk, Id3, Nox4, Elp4, 6430548M08Rikl, Ptgs2, Cep152, Tmem263, Slc49a4, AKR7A5, Actr2, Sephs1, Gopc, Fabp1, Bcam, Pbdc1, Ehd2, Nolc1, Col18a1, Ptk2b, Snrnp48, Prkaca,
Nck2, Wwp1, Eif2s2, Cnksr1, Snrpe, Sirt4, Cd180, Ptprc, Tbc1d10a, Nrp2, Otulinl, Nudt14, Uso1, Nid2, Urb1, Sigirr, Ptbp3, Ttc8, Rnf181, St3gal5, Alad, Cdk17, Tjap1, Fcsk, Acot4,
Procr, Arrb1, Tceal1, C11h21orf91, Ftsj1, Ulk1, Mef2c, Eva1b, Gata4, C20h6orf136, Fhit, Prrt1, Vamp3, Macrod1, Adamtsl4, Gpatch4, Myl12a, Nr2c1, Me3, Cisd1, Stxbp3, Insr, Pde4b, Plpp3, Phactr1,
Eif4ebp3, Cyp2a1, Gfus, Kctd10, Slc7a8, Vamp7, Lck, Xylb, Casp4, Ccng1, C18h18orf54, Dctn4, Inhbe, Erp44, Bin3, Gnat1, Rfx5, Pfkp, Cldnd1, Urb2, Napg, Mrpl20, Nt5e, Igfals, Znhit1,
Grem2, Arhgap6, Phc2, Micu1, Atp5if1, Srp19, Sox18, Ncoa1, Dhrs4, Pear1, Abhd14b, Hpgd, Trpm7, Cap1, Dnajc2, Golim4, Rybp, Xrcc6, Khnyn, Czib, Rtn4rl1, Kdm5c, Nipsnap1, Prph, Higd1a,
Bnip3l, Klf4, Plekha3, Adh4, Nab2, Ibtk, Scand1, Mtmr14, Sigmar1, LOC102553883, Krt79, Rab5b, Rpa2, Spin4, Nelfe, Igip, Zfp655, Rpp25, Phb2, Rragc, Fam168b, Slc7a6os, Macir, Zfp512, Cpd,
Fam110a, Arhgef2, Coq3, Stx11, Oser1, Mphosph6, Xkr8, Snx18, Hgd, Hspa14, Cox15, Mif4gd, Rsad2, Pnrc1, Pwwp2b, Eif3m, Mgat1, C1h16orf54, Diablo, Gjd3, Daxx, Btd, Utp20, Prxl2c, S100a6,
Ptprs, Olfml3, Sting1, Cd69, Cflar, Slco2a1, Kank2, Spns2, Slc23a2, Twf2, Acp1, Ube2b, Uap1l1, Nxpe3, Arhgap30, Sox4, Prkdc, Zfand5, Msi2, Rdh11, Psmd1, Cmbl, Fads2, Tmem245, Lypla1,
Arhgap27, Qrsl1, Cd320, Mrps22, Arl5c, Igll2, Cyp2j3, Epb41l1, Wrnip1, Eif4e2, Appl1, Mlxip, Dnajc19, Tbc1d7, LOC100912577, LOC102550606, Evc, Sod2, Spast, Prpsap1, Jun, Cog5, Rpl23, Tlr1, Zmat3,
Naa20, H2bc21, Zftraf1, Mrps28, Cln6, RT1-CE16, Vhl, Arhgef18, Rab17, Rps15a, Nif3l1, Cxcl1, Washc4, Tex2, Zhx2, Ago2, Inpp5k, Agfg1, Arrdc4, Anxa5, Pop7, Micall2, Grap, Hycc2, Slfn2,
Ncf4, Smad5, Fam184a, Yrdc, Tsr1, Nek3, Whr1, Lmnb1, Homer1, Crppa, Zfhx4, Polrmt, Rplp0, Gpt, Cbr3, LOC100911506, Trmt6, Ago1, Pnpla8, Hebp1, Ccl6, Mro, Yipf5, Map3k8, Lyl1,
Anxa7, Ddt, Cybb, LOC100910286, Flrt3, Slc35a5, Lsp1, Dennd1c, Myof, Tmem63b, Scamp1, Dnajb4, Mdn1, Igfbp1, Ide, Setd4, Luc7l1, Irgq, Antkmt, Ipo5, Lamtor3, Nap1l3, Ppil4, Ifit3, Ttc27,
Clcn6, Acot8, Csgalnact2, Oard1, Irf2, Myd88, Sertad1, Vrk1, Vps72, Sec16b, Fkbp1a, Pspc1, Elac2, Ppp1r9b, Herc3, Elk3, Eef1e1, Furin, Cd7, Ttc38, Fbxo44, Nsa2, Ncaph2, Samd9l2, Afm,
INF2Q, Gpr84, Apobr, Slc35b4, Msrb1, Rnpep, Plce1, Papolg, Cd247, Pih1d1, Nudt21, Uqcc5, Aldh1a2, Paip2, Irx1, Smarca2, Fam151b, Zfp622, Sdad1, Prelp, Tyms, Emp2, GM50478, Ptpdc1, Zmym6,
Abhd15, Ascc3, Atf1, Serpinb9, Ccnd1, Npc2, B3gnt2, Cblc, BCL2A1A, Tnfrsf11b, Atp2a2, Ralgps2, Klhl6, Ethe1, Rbbp9, Rnase4, Nrg1, Tardbp, Acvr1c, Grb7, Ywhab, Naa12, Mcm6, Igfbp4, Lgr4,
Nsdhl, Bcas3, Ccpg1, Yipf3, Naxe, Nat8f5, Eprs1, Aars1, Cyp27a1, Sumo2, Wdpcp, Ccdc80, Actn1, Card19, Qrich1, Atrn, Hk1, Rnf8, As3mt, Col12a1, Fxyd2, Mettl14, Irs1, Usp2, Gimap5,
Fbxw5, Fbxo30, Pik3ap1, Snrnp27, Elf1, Pdzrn3, Slc38a3, Acp2, She, Ripk4, Snx14, Smpdl3b, Shisa5, Zfp664, Opa3, Myh7b, Vps53, Atf4, Zfp513, Ppp2r2a, Coro7, Ftcd, Trit1, Mdm4, Orm1, Omd,
Ccnq, Rftn1, Glyctk, Bet1, Sft2d2, Phldb3, Plin2, Slc39a8, Usp47, Epsti1, Mdfic, Akr1c8, Sel1l, Atp6v0e2, Tomm70, Cyp2b3, Atg10, Dtx4, Dnmt3a, Bzw2, Skil, Zyx, Arl1, Isoc2b, Elovl6,
Thap12, Bex4, Jdp2, Shld2, Prep, Nkiras1, Kat2b, Lcmt1, Rhoj, Dpp7, Igsf8, Ctsw, Albfm1, Atp2b1, Dlst, Ptgis, Hnrnpu, Ppp1r13b, Msantd2, Rbm4b, Abca7, Tmem163, Zfp503, Itfg1, Lgals3,
Pira2, Amigo2, Wdr3, Tdo2, Mrps35, Orc5, Tbp, Map6, Rab8b, Rnf20, Arhgap35, Napa, Dcbld2, Ptpn6, Psme4, Dicer1, Maob, Klhl26, Tmem230, Cdca3, Synj1, Melk, Fmo4, Fkbp8, Jam3,
Tslp, Msh3, Ackr5, Lpcat3, Grhpr, Il2rg, Kcnh1, Tor1aip1, Aspg, Vma12, Fgd4, Vill, Itgb5, Slc48a1, Dop1a, Zer1, Nup58, Spry4, Plcl1, Cpne3, Arhgap4, Mpdz, Poldip2, Tbxas1, Rnf187,
Spry1, Pank3, Ntpcr, Peli1, Sec13, Rps6kc1, Cdca7l, Cops5, C1galt1, Sox6, Copz1, Mical2, Pfdn5, Eno3, Il13ra2, Synpo2, Tmem126a, Ncoa3, Ccdc88c, Smad3, Smpd3, Pdcd6ip, Scarb1, Sirt5, Pah,
Zhx1, Golga4, LOC102556004, Prkab1, TIC1, Fgfr1op2, Nfya, LOC102554740, Dele1, Sf3a2, Samsn1, Pts, Ppm1k, Rapgef2, Eci3, Dbp, Mettl8, Trim37, Dhx58, Zbtb9, Man1c1, Ext1, Chi3l1, Trim27, Rbm8a,
Rpa3, Prkch, Parpbp, Kyat1, Il9r, Carmil1, Ripply1, Mzt1, Pnn, Cyp1a1, RAB11B-PS1, Mrps11, Foxj2, Pdcd11, Eif2s1, St6gal1, Mmp9, Pnrc2, Tax1bp3, Snapc5, Clpx, Alkbh7, DENN2B, Cog8, Slc16a7,
Krt4, Tyw5, Capn5, Smad1, Ppp2r2d, Tmub1, Arl6ip1, Myo1f, Prnp, Vmac, Snrnp40, Araf, Trip6, Pemt, Igsf11, Bloc1s4, Kpna4, Prlr, Neu2, Bmp8a, Cldn25, Heca, Eif2ak3, Adgrf5, Ptpn3,
Rabggta, Cyb5b, Tango2, Bphl, Larp7, Son, LOC100911962, Tti1, Irf5, Flt1, Myo5a, Acsbg1, Atxn7l1, Ccp110, Arrdc1, Ppp1r14a, Gng2, Pdss2, Klhl2, Pcsk5, Homer3, Dennd2d, Pctp, Hdac10, P2ry2,
Ccr5, Plscr2, Atp11a, Cd24, Ctc1, Slu7, Ocln, Ppie, Ptpn2, Pgrmc2, Napsa, Cfl2, Actc1, Clock, Orai2, Atosa, Ptgr2, Sult1c2a, Sh2b2, Tent2, Kat6a, Atg2a, Fahd1, Ube3c, Snx2,
Grb14, Gdf15, LOC102556485, Rasl11b, Atf6, Vps29, Bdh1, Mlxipl, Slc25a1, Yipf2, Chsy1, Itgal, Bltp1, C10h17orf58, Smyd4, Slc25a48, Plk2, Gpr4, Lyz2, Txnrd1, Snx19, H2-q7-ps1, Nmral1, Samm50, Edem2,
Slc35d2, Armh3, Bcs1l, Cdk5rap3, Msn, Cd86, Utp11, Nfil3, Dcp2, Nim1k, Gpsm2, Hat1, Zfp68, Fabp7, Casp2, Tafa2, Gmppa, Srpra, Ggta1, Ubxn4, Ubr3, Gnai2, P4ha1, Spart, Rpl7l1,
Tfcp2, Cnnm3, Eml4, Bcl2l14, Nup155, Cdc5l, Xpnpep2, Ccnk, Tor1a, Rbms3, Map2k6, Bbox1, Sirt3, Slc7a1, Vasp, Cbfa2t2, Nap1l1, Eef2k, Irs2, Tfr2, Nos3, Ccdc92, Sorbs1, Ocel1, Irf2bp2,
Pcgf3, Cers2, Inhbb, Eif2ak4, Hao1, Sh3bp5l, Aamp, Nus1, P3h4, Tmem26, Col3a1, Map3k14, Abca1, Phlda3, Eci1, Mtrex, Il7, Inmt, Ncdn, Gne, Prkag1, Aig1, LOC100361067, Zcchc3, Mybbp1a,
Kctd20, Rnf114, Bltp3a, Rcn2, Bmper, Eif4g1, Git1, Tor1aip2, RPL31-PS25, Smad6, Mettl15, Nudt16, Xxylt1, Nags, Tsen15, Fgfr4, Itgb7, Mcm10, Ptprf, Ica1, Irag2, Them4, Clu, Prelid3b, Tnfrsf1b,
Atp8a1, Sox7, Net1, H4cl1, Zfp420, Ppp1r3b, Tbk1, Ckap4, Lpar1, Tspo, Pcbp2, Ddx5, Slc38a4, Ruvbl2, Tceal9, Rarb, Nr0b2, Tango6, Dusp18, Afg2a, Hgsnat, Mbd2, Stard13, Elmo2, Zup1,
Srrd, Tmsb4x, Prkrip1, Slc3a1, Ch25h, Ets1, Retsat, Bace2, Fbxw17, Ralb, Arhgef37, Selp, Yipf1, Galnt18, Lonp2, Ufl1, Dnph1, Tcaim, Mrpl50, Palm2akap2, Gnb5, Relt, Uros, Slc2a6, Cyp17a1,
Klf11, Mtmr10, Itgb2, Cyp4v3, Lrp8, RGD1308143, Appl2, Podxl2, Selenon, Fam91a1, CBM2, Adam17, Zfp384, Atp7b, Itpk1, Decr2, Unc93b1, Hnrnpa2b1, Srpx, Slc25a44, Wrap73, Ppm1h, Malsu1, Agpat4, Exph5,
Flna, Abcc5, Col6a3, Tbl1x, Ube2h, Vegfa, LOC501038, Nkain1, Abcd1, Ap1m1, Rbm38, Clic4, Arhgap45, Slc45a4, Lrba, Tnip2, Pdk1, Rad54l, Dcun1d4, Heatr1, Tmem184b, Nherf1, Atp6v0d1, Zranb2, Snx25,
Nfkb1, Rps6ka3, Zbtb5, Esd, Arb2a, Mtpap, Grn, Map7, Cd2, Epb41l2, Plekha8, Mtor, Sec14l1, Ddx19b, Stn1, Hemk2, Ddc, Arpc5, Hmgcs1, Colgalt1, Runx1, LOC680724, Piezo1, Cops4, Tmem38b,
Wdr5b, Wdr13, Proser2, Slc25a12, LOC100912093, Nrtn, Lgals3bp, Mat1a, Siral2, Lmna, Lta4h, Tsc22d1, Atf5, Mocs1, Akr7a3, Tmem150a, RGD1559600, C1qb, Csf1, Serpinb6a, TRBV29, Pdrg1, Slc2a5, Frmd6, Ces1e,
Eef1b2, Tmem62, Mthfd1, Plcg2, Mybl1, Bscl2, Phaf1, Akr1c1, Mid1ip1, LOC100910973, Cd44, Usp8, Coro1c, Igf1r, IFI211, Zfp367, Steap3, Smg8, Polr2k, Fbxl14, Stk40, Cdkn2c, Vstm4, LOC102554796, Rbm47,
Nop56, Cmtm8, Cox16, Ltbp3, Ddias, Phtf1, Afap1l2, Chst12, Sfpq, Mrps18c, Elapor1, LOC100911553, Aifm2, Hps1, Phldb2, Dnajc24, Retreg2, Anxa6, Tmem109, Vps41, Rcn1, Abcb8, Smchd1, RT1-N3, Sbds,
C1h19orf48, Ccz1, Tmem135, Tln2, Dtnb, Spryd7, Sec24d, Kitlg, Rpl14, Ptger2, Il10ra, Rfwd3, Vav1, Sipa1, Baat, Rasgrp3, Guk1, Sdcbp, Cd3e, Sike1, Necab2, Polr2g, Ak6, Serpinb1a, Slc25a15,
Zdhhc4, Flii, Bsdc1, Fastk, Fgfr3, Ptdss2, Klhl21, Eny2, Mterf3, Mast4, Maml1, Smtnl2, Dusp22, Repin1, Lamc2, C1h11orf24, Gsap, Ctsl, Rb1, Espl1, Terf1, Hbegf, Cd9, Pik3cb, Gcfc2,
Dst, Gtf2f1, Senp2, Hsd3b7, Btg1, Nudt22, Polr3k, Fcgr3a, Wls, Tnrc6b, Wbp4, Azin2, Olr59, Pank1, Serpinb6b, Sh3glb1, Fmnl1, TMEM170, Pes1, Rpl41, Prps2, Rexo2, Unc119, Serbp1, Tap1,
Acd, Smim8, Cwc27, Ptpn1, Il1a, Npepl1, Ccl11, Tmpo, Paip2b, Foxn3, Suox, Aloxe3, Dguok, Antxr1, Srsf5, Arhgap21, Rtn4, Adra1b, Fut4, Tmem219, Glrx, Lrp5, Cimap1b, Spire1, Eppk1,
Cluh, Kat2a, Akap8, Wdr45, Prf1, Tmbim7, Prkag2, Nucleolin, Urod, Galnt2, Col6a5, Igsf5, Cdr2, Ctsd, Rbm17, Pms1, Cox19, GM38431, Slc10a7, Pcnx4, Akap9, Nmnat3, Tfpi2, Pmm1, Vsig10l,
Mmd, MCHM2, Synpo, Cstf3, Oaz2, C3ar1, Sesn1, Leng1, Coro1a, Bcl10, Ctps1, Zfand6, Crip2, Adora2a, Snx8, Dnajb2, Snrpb2, Ggact, Lect2, Acaca, Bhlhe41, Wdr11, Cacybp, Pex16, Mid2,
Eng, Chchd7, Atp6ap2, Krcc1, Nlk, Ociad2, Acot3, Cog7, Cadps2, Pnck, Rhob, Prpf38a, Fem1b, Pcgf1, Wdhd1, Ap3s1, Mex3c, Prelid2, Gprc5c, Arid5b, Cfap126, Nfkb2, Trappc3, Cachd1, Orai3,
Echdc1, Slc7a5, Fgfr2, Slc26a1, Cks1b, Prorp, Slc25a24, Fbxo45, Timm10b, P2rx7, Klf3, B3galnt1, Chchd5, Gphra, Akr1c14, Plau, Acot7, Zbtb35, Klrg1, Lrpprc, Polr2m, Tacc2, Ndrg1, Pgam5, Tmem222,
Tbc1d17, Rrp8, Gpatch2, Bcor, Slc22a23, Depdc5, Mapkapk3, Ttbk2, Pm20d2, Pef1, Card9, Pop5, Ccn2, Cars2, LOC100909675, Slc44a2, Mis18a, Mgat4b, Isoc1, Gspt2, Btbd10, Cidec, Acp5, Unkl, Hyal3,
Rere, Mrpl34, Lnx2, Clec4a1, Cd93, Mims1, Abcg1, Gulo, Rac2, Hspbap1, Nup153, Slc5a3, Plek, Ufd1, Dnaja3, RT1-Ba, Agpat3, Coq10b, Mcu, Tacc1, Tmtc1, Myo1b, Fbxl4, Gnpnat1, Atg101,
Myo1e, Pilra, Trmt5, Fitm2, Ypel2, Hs2st1, Slc15a3, Stac3, Mtch2, Rab11fip4, Dbr1, Pcbd1, Qdpr, Limd1, Lmcd1, Aasdhppt, Lsm3, Ppif, Zfp512b, Prps1, Afg2b, Rpn1, Spry2, Ednrb, Pck1, Tab3,
Nras, Slc60a2a, Ncoa7, Cd5l, Pbk, Irf1, Asah1, Tagln, Tshz1, Ppan, Cldn10, S100a9, Rnf38, Pld4, Rprd1a, Nckap1, Fam8a1, Gbp2, Rnf128, LOC102550246, Il1b, Rasd2, Fjx1, Pm20d1, Zmym2,
Lin9, Mtss1, Arl10, Dusp1, Chchd6, Aspdh, Col6a1, Fdps, Zfp266, Vim, Sh2b3, Nek9, Chchd10, Syne1, Sgsm3, Abcf3, Homer2, Slc46a1, Kcnn4, Twsg1, Rbpms2, Dgcr6, Scfd2, Acbd5, Ankrd49,
Prkcd, Pgap1, Chmp1a, Tex264, Cpn1, Faf1, Aldoa, Lig3, Stom, Rnf170, Aifm1, Ddhd1, Mospd3, Me2, Tpi1, Rps27l, Otud1, Rassf6, Kank1, Srsf2, Eif5a2, Aven, Cldn14, Esyt2, Gpc4,
Afg1l, Creb3l3, Slc8a1, ALDR5, Gadd45b, Abce1, Ssb, Herpud1, Tom1l3, Hsd17b10, Asl, Tmem42, Acox2, Usp28, Wdr75, H2ax, Wdtc1, Sub1, C4bpb, Cspp1, Pigy, Bkgd, Rprm, Ubl4a, Ccng2,
Acsl1, Arfgef1, Tm4sf4, Gpm6b, Fam43a, Usp9x, Rps3, Tapbp, Cenpm, Sec63, C2h1orf52, Trip10, Arhgap42, Chaf1a, Rbfox2, RT1-Db1, Syk, Cdt1, Emc2, Sh2d4a, Sdr42e1, Hmox1, Phkb, Mbd1, Rcbtb1,
Spp1, Gas2, Acly, Ssbp1, Ttc17, Sec24c, Stx17, Tlcd3a, Baz1a, Uox, Sav1, Tsen2, Cytip, Gpr146, Sash3, Csnk1g3, Ogfr, Sidt2, CCL27A, Aspa, Lsm4, Slc66a3, Sltm, F5, Atp5mc3,
Tmem11, Khdrbs1, Pycard, Slc41a2, Lpcat1, Ccdc97, Dock10, Cdk18, Otud6b, Mrps21, Fosl1, Smpd1, Spice1, Agmo, Pla2g12a, Itpkc, Il1r2, Nup62, Trex1, Ehbp1l1, Xylt2, Rhbdd3, Ccl24, S1pr3, Mapk11,
Lipa, Stx3, Gmnn, Gtf2h3, Lims2, Pdxdc1, Kdsr, Asph, Exoc6, Eed, Dnaaf9, Pcolce, Crim1, PABR2, Tnfaip8l2, Uck2, Adh1-ps1, Sfxn5, Cobll1, Shisa3, Fzd1, Tmem144, Med14, Mrpl32, Prr5,
Arhgap9, Dpys, Pmvk, Fip1l1, Wbp1l, Serpind1, Etl4, Grk2, Qtman, Myh10, S1pr1, Plekha5, Rasgrp2, Gas6, Psmc6, Gpam, Zc3h8, Cotl1, Nol10, Tlr7, Dcun1d1, Acot2, Asxl1, Clec14a, Ndufv3,
Tyrobp, LOC102554695, Tirap, Rars1, F2r, Mrpl41, Ctss, Gorasp1, Gjb2, Castor2, Taldo1, Srxn1, Pcsk9, Celf1, Psmf1, Dhdds, Gask1b, Stradb, Pnpo, Hnrnpdl, Ptms, Selenop, Adam8, Khdc4, Tp53inp2,
Tbc1d31, Slc38a9, Cpne8, Ddx21, Cmip, Mpst, Rps24, Dph3, Slc6a6, Pacrgl, Egln3, Flad1, Rab29, Coq2, Mxd1, Raph1, Upp1, Rasa3, Hlcs, Kti12, Slc2a8, Riox1, Lmf1, Borcs8, Aif1,
Nol8, Cstb, Serp1, Ift74, Lysmd4, Afmid, Atp6v0a2, Nit2, Fpgs, Zbtb2, Pard6b, Cwc25, Tcp11l2, Pfkfb3, Ifnar2, Lancl2, Lcat, Ppa1, Rbks, Maff, Asf1b, Commd1, Sclt1, Sema4g, Rdh10,
Sppl2a, Poglut2, Abcg2, Rnf4, Tmem234, Tmem63a, Ccdc174, Ptov1, Cinp, Batf, Hook1, Niban2, Gckr, Rab1b, Plec, Sptbn2, Sumf2, Fdft1, Siva1, Yy1, Zfp354a, Jpt1, Lrrc4c, Gng12, Mrpl2,
Ano10, Exog, Wdr43, Crem, Kctd9, Ctdsp1, Manba, Mcrip2, Phax, Slc22a5, Cgref1, Plpp7, Abca8, C11h3orf70, Maged1, Hsd11b2, Ythdf3, Hars1, Tap2, Slc68a1, Mrpl16, Slc22a25, Tmem51, C1h19orf12, Fstl1,
Hnrnpa3, Taf1d, Pdgfra, Mrpl19, Sgcb, Zscan12, Ets2, Sf3a1, Aldh9a1, Rcbtb2, Rassf3, Pex19, Smc3, Mrpl47, Slc25a42, Mri1, Fbp1, Foxp1, Tmem143, Fam76a, Gstm3, Vopp1, Fmnl2, Plekhb1, Vldlr,
Nubpl, Pex3, Acot9, Bmp5, Plpbp, R3hdm2, Trim35, U2af1, TCPM1, Usf3, Armcx3, GM14744, Inpp4b, Nol4l, Erbb3, Cpa2, Aldh1b1, Nckap1l, Mrm2, Spryd4, Lmo2, Vps28, Dclk1, Uqcc1, Pygb,
Zfp958l1, Cldn3, Exosc1, Lztfl1, IQSCHFP, Adprm, Wdr18, Zswim4, Tmem41a, Xk, Cyp39a1, Gcnt1, Cst3, Mfsd6, Cyp1b1, Prkcz, Aqp11, Mxd4, Sparc, Crebl2, Rassf7, Llph, Rab2a, Evi5, Dab2ip,
Apoa5, Rtp3, Ankrd28, Soat1, Mpc2, Ttc36, Fcgr2b, Xpo7, Adss1, Ctdsp2, Chd1l, St6galnac3, Evi2a, Mtmr2, Aldh5a1, Zfyve1, Spg21, Icam2, Tpst2, Atpaf2, Nr4a3, Mafg, Apbb1ip, Lysmd3, Plxnc1,
Sp100, Bckdk, Ranbp6, Map2k2, Tsc22d4, Palmd, Azin1, Dpf2, Slc7a11, Trappc1, Serpine2, Hdac3, Ccdc120, Tmem37, Mpv17l2, Rnf26, Il6st, LOC102557498, Fam89b, Sprtn, A1cf, Bpgm, Nacc2, Mettl16, Gamt,
Capn10, Klhl7, Abcc6, Fmo1, Shtn1, Fgr, Fbxl22, Gimap4, Rpain, Sec16a, Rb1cc1, Timp2, Cd276, Rnasel, Plekha1, C2cd5, Macrod2, Mcoln2, Dennd1a, Mrps2, Odc1, Cyth1, B3glct, Afp, Hrk,
Dgka, Nceh1, Rnaseh2c, Olfm1, Zbtb11, Mdp1, Ppp2r2b, Ppp2r5e, Fhod1, Dync2i1, Rab34, Mgst3, Gas2l1, Lima1, B4galt6, Igfbp3, Wdr53, Lsg1, Sgsm2, Kctd6, Actg2, Dhrs3, Actr1b, Prox1, KIS2,
Reep1, Mipep, Fgd2, Ogdh, Csrnp1, Mmachc, LOC257642, Ppdpf, Tbl2, Nicn1, Ppox, Ftsj3, L2hgdh, Cep57l1, METTL7A1, Gck, Khk, Mapkap1, Tmem185b, Mat2a, Slc13a2, Atg4d, Ints4, Cmpk2, Rangap1,
Ptgr1, Eaf1, Zfp143, Igfbp7, Tlr4, Pola1, Tbc1d10c, RT1-CE5, Wtip, Isg15, Mta3, St6galnac4, Mrpl40, Fbrsl1, Kynu, Zxdb, Tp53inp1, Ifrd1, Polg, Pxmp2, Nrep, Ldah, Ssrp1, Agpat1, Kcns3,
Arid3b, Evl, Bnip2, Akr1b1, Mthfr, LOC100365089, Plvap, Pdp1, Lamtor5, Srrm1, Gpx7, Cd83, Sgce, Pea15, Cyria, Cd300a, Glt1d1, Hltf, Aqp8, Hpn, Asap2, Bud13, Slc1a2, Sepsecs, Ccdc71,
Gar1, Commd10, Abat, Etfdh, Pgcka1, Abcc3, Nadsyn1, Pdk3, Cnot1, Galk1, Elovl2, LOC102554026, Nek4, Pabpc1l2a, Rbm7, Gucy1b2, Cct4, Smyd5, Polr1g, Clec12a, Fah, Atosb, Ppp6r3, Dcaf8, Kctd13,
Pvr, Cenpu, Fn3krp, Mapk8, Prkra, Krt19, Irx3, Scap, Msantd3, Micu2, Atoh8, Mrps12, Coa5, Naa60, Letm1, Tcea3, Usp32, Tnfrsf9, Fam117b, Kctd11, Wars1, Rabep1, Kyat3, Arid5a, Tef,
Xtbd1, Fam89a, Ctrc, Snrpd3, Psmb8, Rpp30, Mix23, Slco1b2, Smarcad1, Erg28, Tmem87b, Atp2a3, Pwp2, Adrb2, Rnase6, Adar, Ubr1, Sik3, Crls1, Trim14, Dot1l, Tcerg1, Cdk4, Gps1, Ttc23,
Inhba, Crym, Swsap1, Ecpas, Mrto4, Errfi1, St3gal2, Prss22, Cyp8b1, Abcb11, Mtrf1, Nid2-ps16, Gatc, Odf2, Rpl23a, Axl, Ly86, Nvl, Phlda2, Riok2, Prr3, Peli2, Rpp21, Tspyl1, Tpm3,
Bhlhe40, Ctse, Sall1, Tnfrsf26, Tapt1, LOC100910545, Fbxo21, Pagr1, Pou3f1, Robo2, Gale, Atg9a, Fars2, Pikfyve, Dcun1d2, Rpl12, Cant1, Glud1, Clybl, Mzb1, Rnf182, Kansl2, Taf1b, Ciita, Proser3,
Rhoh, Vezt, Rbms2, Tom1l1, Focad, Prcd, Nemp2, Ttc7a, Lynx1, Fbxl17l1, Tpmt, LOC100912188, Shpk, Extl1, Zfp788, Ipo11, St14, Marveld1, Ankrd27, Hps4, Ppm1b, Abtb1, Mtfr1l, Scyl3, C4h2orf68,
Sdc2, Csnk1e, Mms22l, Pip4k2a, Adamts9, Cyb561d1, Peds1, Ccdc102a, Rap2b, Rae1, Pcf11, Plod2, Zfp593, Kpna6, Rbm28, Cdkn1a, Fbxl20, Aqp5, Sema4a, P2ry10b, Hddc2, Orc4, Rerg, Vps37a, Asrgl1,
Klhdc3, Slc25a10, Dhtkd1, Akt1s1, Fam120b, Nqo1, Rnf217, Extl2, Itga5, Sh3bp4, Prxl2a, Gabrr2, Hdac1, Ddx60, Zfp618, Srd5a3, Tle3, Narf, Rassf5, Lrch1, Il34, Rwdd2b, Metrnl, Epb41l3, Stx18,
Vps18, Bysl, Ca7, Ptpre, Pdia5, Exoc3l1, Trim2, Pole, Limch1, Lrp3, Dbn1, Adipor2, Fyb1, Hjv, Apool, GM9833, Canx, Mrpl15, Ang, St3gal1, Mmp12, Esrrg, Gsn, Aadac, Ass1,
Zfp410, Nnmt, Tpst1, Ubxn2a, Zfp933, Arhgdib, Nol11, Pou6f1, Fahd2a, Sacm1l, Srsf11, Adnp, Capg, Spata24, Ccdc134, Eif2b3, Pole4, Apba3, Bcat2, Ybx3, LOC102549726, Rbm22, Fam174c, Med31, Aen,
Arl6ip5, Lto1, Itgb1, Meis1, Lypla2, LOC102552369, Ghrl, Patj, Pdgfrb, Tyk2, N4bp2l1, Pdk4, Ccdc107, Hsd17b7, Sde2, Srebf2, Cd55, Mims2, Gemin6, Ackr3, Krr1, Cth, Gpd2, Arhgef28, Prkar2b,
Mpp3, Mfn1, Qpct, Chac2, Hook3, Adck5, Tnfaip8l3, Pecam1, Slc43a1, Entpd2, Cnn3, Myc, Ythdf2, Fech, Gtpbp4, Ppl, Loxl2, Polr1d, Tyw1, Plpp1, Hacl2, Qsox2, Hp1bp3, Cby1, Sp140,
Mef2a, Chn2, Scamp3, Uspl1, Ctsa, Lamb1, Eci2, Gde1, Ocrl, Acox3, Mbl1, Gse1, Scrn2, Mthfd1l, Pgghg, Efemp2, Hddc3, Snx10, Rab13, Rpl13a, Pex11a, Tgoln2, Bdh2, Thap3, Trip12,
Hnf1a, Ramp2, Oaf, Gys2, Ccl26, Ift172, Akr1b15, Cactin, Myo7a, Tspan13, Pcmtd1, Jam2, LOC102549942, Osgin2, Rab38, Gbf1, Sult1e1, C5h1orf210, Plscr3, Hcls1, Arhgap17, Cptp, Hdac6, Pi4kb, Grhl1,
Plcb1, Il6r, Snrpf, Eef2, Tmem134, Ifi44, Wwox, Pelo, Tut1, Fdxr, Ampd3, Hint3, Tmem35b, Cyp2c22, Smyd3, Lox, Adipor1, Dcaf6, Nop9, Ganc, Psmb10, Nup54, Ccnd2, Sfxn3, Hic1,
Nupr2, Pnpla4, Ca14, Umps, Flrt2, Rilpl2, Crot, Gbp7, Akap11, LOC102546432, Alyref, Plxnb2, Edil3, Hsdl2, Irf6, Psenen, Hip1, Prrc2a, Steap4, Cog4, Slc20a1, Mfsd11, Igfbp5, Surf6, Rora,
Eif6, TGIF2LX1, Utp3, Hcst, Lrrc28, Nkiras2, Slx9, Nectin1, Slc34a2, Syncrip, Spink1, Fam13a, Casp6, Cab39l, Lrg1, Zc3h13, Wwtr1, Asgr1, Adh1c, Ccr2, Anxa3, Lyst, App, LOC100911030, Rab12,
Wfdc3, Pdcd2, Pitpnc1, Lrp2, C1h6orf120, Fbxo27, Eid2b, Tifab, Tlr2, Atf3, Hnrnph1, S100a4, Camkk1, Pou2af1, Itgax, Anapc16, Tfip11, Lin37, Herc4, Mtrr, Ndufb10, Mcm3ap, Sp2, Nufip2, Ddit3,
Inpp5d, Rig1, Thtpa, Oxnad1, Wwc2, Snrnp25, Sertad2, Cyp26a1, Trappc11, Map1s, Nrip3, Vezf1, Sdc1, Tifa, E2f8, Ston2, Dock7, WDR20RT, Tspan31, Ift20, Klf2, Tmem97, Surf4, Kiaa0040, Sh3pxd2b,
Cdk12, Pola2, Psca, Myo6, Tmem43, Kptn, Oxr1, Tnfsf12, Cdca4, Ndufb7, Slc25a21, Cacna1d, Prpf4b, Cryab, Rtn4rl2, Snrpd1, LOC102554398, Mex3b, Adcy6, Notch1, Gnmt, Klhdc8a, Cd3d, Msl3l2, Rbpj,
Myo1g, Sft2d1, Lypd8l1, Qng1, Rhbdf1, Mreg, Etnk2, Pus1, Usp36, Ipp, Kmt5c, Clasp1, Pstpip1, Thyn1, Them7, Rassf4, Phlpp1, Relb, Rnf125, Cct7, Tspan3, Dnajc22, Snn, Nol6, Rusf1,
Zfp36l2, Rnf138, Thnsl2, Lpl, Tmub2, Ecsit, Filip1l, Gna15, Mad2l1, Akirin2, Prkd3, Ywhag, Nup93, Cpeb1, Invs, Hacl1, Acot12, Dbt, Tbc1d2, Ak1, Txndc15, Cxcl12, Arfgef2, Shq1, Hecw2,
Atxn10, Dvl1, Kmo, Mrpl17, Hyi, Mitd1, Rras2, Prxl2b, Man2c1, Utp4, Hsf1, Scaf4, Gnl3, Thnsl1, Mrps34, Ttc9c, Exoc2, Pdk2, Zmym5, Dapk2, Dab2, Tesk2, Arhgap15, Zfp275, Caap1,
Slc19a2, Fga, Dnajb1, Col4a1, Magee1, Pex13, Ndst2, Tbrg4, Morc2, Znrf1, LOC102548267, Tma16, Lrrfip2
